Organism: Homo sapiens
Source: Enrichr library LINCS L1000 Chem Pert
Set type: genes differentially expressed after treatment with a drug or compound
Resource: https://clue.io/

Up-regulated or higher (68):
AAGAB, ABCC8, ADCYAP1, ADK, AOX1, APIP, APOA1, ARID4B, ASPN, ATN1, ATP6V0E1, ATXN10, BAHCC1, BBIP1, BTN2A2, BTN3A3, CACNB2, CASKIN2, CCR3, CLCNKB, COL1A2, COQ8A, CPED1, CRAT, CTRB2,
CTTN, DKK3, DTNA, ENDOU, ERAP1, ESR1, FBLN2, GAPDH, GFAP, GNL3L, GYS1, HAVCR1, ITGBL1, JPT2, KIF15, KRT5, L1CAM, LDB3, LMCD1, LMO4, MTMR7, NCR3, NPHS1, NPRL3, NR0B1,
NR0B2, NRXN2, NTRK2, PAH, PANX1, PIK3CA, PRR5, PTMA, PTPN21, SGF29, SHTN1, SMC1A, SNHG20, STRAP, TBC1D1, TDRD3, TFCP2, TIPARP

Down-regulated or lower (143):
AAK1 AASDHPPT ACO2 AKT1 ALDH18A1 ALDH4A1 AMD1 ANKRD13C-DT APLNR APOC4 APOD APRT ARHGAP28 ASAH1 ASGR2 ASIC3 ATG12 ATP6V1C1 ATP7A ATP8B2 ATXN7L1 BAD BARX2 BATF BCAT2
BID BLCAP BMP1 BRCA2 CA12 CACNA1I CADM4 CALM1 CALM3 CALR CASP3 CASP7 CBFA2T2 CCL18 CD27 CD7 CDC14B CDC25A CDKN2D CENPC CENPN CIB2 CNPY2 COA1 COL10A1
COL11A2 COL1A1 COX11 CPLANE1 CRISP3 CRK CRYBB1 CYP1A1 CYP21A2 DBT DCAF11 DCTN1 DDR1 DHRS2 DNAH17 DNAJC4 DOCK5 DOK4 DPM3 DPT DPYS DTNB ECPAS EML3 EPS8
EPX ESPL1 EXOC7 FAS FBXL12 FERMT2 GAPDH GBE1 GGA1 GNB5 GRK5 GUK1 HAUS6 HFE HIF3A IDH2 IKBKB IL17RC ITGB3 KERA KIAA0319L KIFBP LINC00574 LINC00652 METRN
MTFR1 NAV2 NAXD NPBWR2 NR2F6 NR4A3 NRIP1 PACSIN3 PIN1 PMM2 PMP22 PMPCA PNLIPRP2 POP4 PSMC6 PSMD2 PTGER4 PTK2 PUF60 RAB27A RAI14 RARB RETREG2 RPL39L RTL10
SCAND1 SCP2 SINHCAF SKIC8 SKP1 SRC ST3GAL6 TADA3 TGFBR2 TMEM230 TPD52L2 TRAPPC13 UBE3B WDR83OS ZMYM2 ZNF821 ZNF862 ZSCAN18

Set: CPC018 NPC 24H-cymarin-10.0
